# CPC006 HA1E 24H-curcumin-48.0

Organism: Homo sapiens
Source: Enrichr library LINCS L1000 Chem Pert
Set type: genes differentially expressed after treatment with a drug or compound
Resource: https://clue.io/

Up-regulated or higher (191):
ABHD6, ACBD3, ADAMTS7, ALDH3A1, ALDH3A2, ALG12, AOX1, ARSD, ATP5MJ, ATP8B2, AURKA, BAG3, BNIP3, BSPRY, C2CD2L, CA4, CACNA1I, CALU, CAST, CCND2, CD44, CD93, CEP104, CLCNKB, CLIP1,
COL4A4, CPNE6, CPOX, CXCL2, DICER1, DIMT1, DNAJB4, DTNA, DVL1, DYRK2, EI24, EID1, ENDOU, FERMT2, FOXC2, GSAP, GTF2E2, HACL2, HAVCR1, HDGFL3, HGD, HMOX1, HOXB8, HSP90B1, HSPG2,
HSPH1, HUNK, HUS1, IBTK, ID3, ID4, IDS, IER3IP1, IFNGR1, IGF2R, IGFALS, IGHM, IGHMBP2, IL12A, IL17RC, IL25, IMPG2, INPP5B, IPO7, IQCC, ITCH, ITGA2B, ITGB4, ITIH4, ITPK1,
ITSN1, JAK3, KAT8, KAZALD1, KCNA3, KCNA5, KCND3, KCNQ2, KDM4A, KDM5B, KIF22, KLHL26, KNL1, KRT4, LAMA1, LDLRAP1, LHX1, LILRA2, LILRB3, LMX1B, LOC145678, LTBR, MACO1, MAPRE3, MARCKS,
MARF1, MDN1, MELK, MLNR, MPP3, MPZL1, MRFAP1L1, MYCBP, NAP1L1, NOX4, NPAS2, NPHS1, NPHS2, NPM1, NPM3, NPTN, NPTX1, NR0B1, NR0B2, NR4A2, NREP, NRXN2, NRXN3, NTRK2, OCEL1,
OGFOD1, OGT, OLFML2B, PARD3, PHC1, PIH1D1, PIP4K2A, PLEKHA6, PLXNB2, PNP, PPAN, PPFIBP2, PPIA, PPP1R10, PPP1R13L, PRAMEF11, PRDX2, PROM1, PSMB1, PTGES, PTMA, PTPN21, PTPRF, PURA, RAB3GAP1,
RASL12, REEP5, RETSAT, RGS12, SMYD3, SULT1E1, SYNRG, SYTL2, TADA3, TAF4, TANK, TAOK2, TAPBPL, TBC1D1, TCP10L, TCP10L3, TFAP2A, TG, TGFB2, TGM2, TIMP3, TJAP1, TLE4, TLL2, TLR5,
TM4SF1, TM9SF1, TMEM156, UBAP2L, UCP3, VAMP4, VIP, WASHC3, WFDC8, WSB1, YIF1B, YIPF1, ZBTB24, ZNF512B, ZNF821, ZZEF1

Down-regulated or lower (236):
CHD9 EDNRB EHMT1 ARID5B ETS2 CPSF1 CTSH H4C4 ANPEP ACVRL1 FXR1 ELAVL4 EMC9 CFLAR EXOC3 UBE2J1 SMC4 AGRP GALE COPS7A AP3D1 YJU2 FBXW4P1 BLOC1S1 ATP6V0E1
PUM2 CCDC47 BBS9 MOK CACNA1I BTG2 HROB CTNND1 DNAH3 SCARB1 SATB1 RALGDS PRKAR1B NR1H2 CEP83 CCNA1 LIPA COTL1 CUL4A AICDA CD6 PPP1R17 RNMT CCDC93 GHITM
CISD1 ADSS2 RECK ARHGAP35 CASP3 CD7 EWSR1 AMDHD2 NR1I2 XBP1 APBB2 DTYMK CYP2A6 CA12 NALF2 DHRS2 EVA1B ALDH3B1 IL4R FRMD8 RSRP1 MEF2C KDSR CAPRIN2 ARRB2
APPBP2 LSM5 AHNAK CSPG4 ATP6V1D BLNK CUL4B JMJD6 NOTCH1 ARHGAP28 CANX CPS1 DEPDC5 FAR2 FXYD5 CNOT4 KAT6A BCAT1 CMAHP HGSNAT AGBL2 ABCF1 GBE1 KHDC4 CYBB
HIKESHI CENPM CSH1 HCG4 ARL4C BNIP3L GRN COX5A FDPS DAAM2 PLSCR1 CPS1-IT1 ATXN7L1 FCHSD2 CSNK2A1 CCT8 ESPL1 FOXO4 ADCY2 BABAM2 COL1A1 GPER1 CLDN18 RAB21 BTC
ADAMTS2 MNAT1 GNL3L NIBAN1 ARPC4 CSTF1 GOSR2 CELF2 REX1BD FAIM ELK1 APOC4 DDX3X SQOR CARMIL1 ESS2 PSMD9 APC2 CCN2 ESR1 DGKZ ABLIM1 ACAT1 TMED10 ASMT
PLA2G15 FBXL12 NGRN CYP2A7 GPR18 ST3GAL5 PHKG2 CACTIN CTDSPL CROCCP2 SLC75A1 C14orf93 CBX8 NAXD HESX1 AKAP1 ATP6V0A1 FLOT1 MAP4K4 DAG1 SLC25A14 CCNT2 ARHGAP25 GAB2 BIRC2
CDH15 FMO2 MUC1 ETV1 GADD45B ASGR2 TSPAN3 CHD7 CORO2B HADHB SKIC2 CORT AK2 BUB1 DECR1 ACACA CCT7 SSBP2 ARSL OXA1L EEF1D ATG9A CACNB1 POP4 TMCO1
LBR HEPH MAPKAPK2 ANKMY2 HOMER2 CCL18 CHD4 WIPI1 CNTLN AZI2 RFX5 CROCC ANGPTL2 CREB3L1 COQ8A SFN PPAT DARS1 PLAAT1 PRB1 PGAP4 BRAP HAND2 AIMP2 ADGRF5
DHRS12 RHOV EIF4E2 ADAM11 RPN1 CD55 ABCC3 EXOC7 SMNDC1 EIF3M DRAM1
